# LJP006 MCF10A 3H-radicicol-0.04

Organism: Homo sapiens
Source: Enrichr library LINCS L1000 Chem Pert
Set type: genes differentially expressed after treatment with a drug or compound
Resource: https://clue.io/

Up-regulated or higher (34):
AGR2, AK1, BAG3, BEX1, C6orf62, CALCA, CEACAM6, DNAJA1, DNAJB1, DNAJB6, FOLR1, HSPA1A, HSPA6, HSPA8, HSPB8, HSPH1, LIMCH1, MLPH, NEBL, NPR3, P4HA2, PPM1H, PRDX2, QDPR, QPCT,
SEC22B, SFTPA2, SFTPB, SPR, TCN1, TMEM47, TSPAN8, WFDC2, ZC3HAV1

Down-regulated or lower (47):
ADM ADRB2 AKR1C3 ALDH1A3 C1orf115 CAMK2N1 COL4A5 COLEC12 CRYBG1 CXCL12 DUSP5 EGR1 F13A1 FABP4 FBN2 GSDME H1-0 HES1 ID1 ITGA6 LAMB1 MAFF MT1E MT1F MT1G
MT1H MT1HL1 MT1X MT2A MYC NT5E PEG10 PLAC8 PLAU PLCB1 PPL S100A8 SDC1 SELENOP SFRP1 SINHCAF SPRY1 SPRY4 STAB1 TIPARP TMT1A ZFP36
